influenza A_mouse_spleen, 4 days post-infection_GSE57454_microbe:321
Mus musculus, Enrichr library Microbe Perturbations from GEO

Study: GSE57454
Set type: genes differentially expressed after infection
Resource: http://www.ncbi.nlm.nih.gov/geo/

Up-regulated or higher (328):
Cd63, Rsad2, Gda, Oasl2, Prdx1, Ppbp, Sp140, Igkv1-135, Fus, Selenow, Cybb, Rpl22l1, Ear10, Pdia4, Ltf, Ighv1-26, Trim25, Il2rb, Mir22, Mir682, Ddit4, Stat1, Prps1, Txn1, Trim30a,
Ier3, Igkc, Mmp8, Sar1b, Mix23, Pilra, Igkv1-117, Marcks, Ear1, Il1r2, S100a6, H4c9, Atp5mg, Fxyd5, Zfp1003, Lmnb1, Rn7sk, 1110059E24Rik, 2700099C18Rik, Anxa2, C1galt1c1, Gbp9, Zbp1, Wfdc21, Camp,
Ifi205, Pclaf, Lamp2, Ccrl2, Igkj1, Dynlt2b, Psmd12, Timm17a, Igkv19-93, Rrbp1, Cpb1, Oser1, Pnrc2, Tipin, Cxcr2, Rpl34-ps1, Cdkn3, Brix1, Tmed2, Picalm, Pglyrp1, Sp140l2, Ifi27l2a, Hnrnpa1l2-ps2, Gpr171,
Mir703, Denr, Npm1, Tnfrsf12a, Lilrb4b, Mtdh, Trim30d, Rtp4, Tyrobp, Id2, Cd86, Snord14d, Hcls1, Slc40a1, Phf11a, Nsmce2, Igkv4-80, Igkv4-59, S100a9, H4c2, Snap23, Igkv6-15, Plac8, Rnf7, Nop58,
Gzma, Pgd, Sdhaf1, Sla, Erg28, Gbp4, Cmc1, Jchain, Prg2, Sec11c, Igkv9-120, Ighv14-2, Ranbp1, Gm5643, Ctrb1, Pf4, Dazap2, Gbp7, H4c4, Ighm, Gm5150, Timm23, Rpl39, Naa50, Tuba1c,
Dusp1, Eif2s1, Psma2, Top2a, Srgn, Ndufa1, Kpna2, Psmb8, Bcap29, Gsr, Rps10, Hmgn2, Vps25, Klhdc2, Ssr2, Ly6a, Glrx, Hat1, Nabp2, Gm6682, Ddx60, Otub1, Gzmb, Sesn1, C3,
Xaf1, Psma5, Herc6, Mmp9, Chil3, Il1b, Cd69, Ms4a6b, Ngp, Tubb2a, BC005685, Wfdc17, S100a4, Fcrl5, Erh, Ifi213, Zfas1, Rps18, Irgm2, Cmpk1, Ptgs2, Alox5ap, Ifih1, Sri, Ccl5,
Clic4, Igkv4-68, Txndc17, Impdh2, Hdc, Vdac2, Nfil3, IL1F9, Ahcyl2, Atp5mk, Mpeg1, Cks2, Cd300lf, H2-T22, Irf7, Retnlg, Hnrnpa1, Rab8b, Fpr2, Lsm6, Serpinb6b, Rps29, Ndufc2, S100a8, Ifit2,
Lgals1, Gnl3, Klrg1, Nfkbia, Nampt, Ptpn22, Snord22, Gm2026, Prxl2a, Pa2g4, Rpl8, Nucks1, Fcgr3, Gyg1, H2az1, Cbx3, Aif1, Oas2, Cirbp, Hprt1, Grina, Serinc1, Gdap10, Slfn1, Mir692-1,
Mcemp1, Trem1, Etf1, Lman1, 1110004F10Rik, Selenoh, Ifngr1, Rsu1, mt-Co2, Zfp51, Slpi, Ly6c1, Slc25a4, Slfn4, Rsl1d1, Cops5, H4c3, Etfa, Plaur, Zfp52, Tnfrsf18, Ctla2a, Amy2a4, Ighv3-6, Slc38a2,
Hp, Tmed10, Cd300ld, Nhp2, H4c1, P2ry10, Ostc, Cycs, Fcer1g, Klhl6, Ifi211, Rs5-8s1, Pgk1, Cdk5rap1, Skap2, Psmd14, Rpl24, 2610524H06Rik, Gng11, Gpr65, Ly96, Cd164, Hmgb2, Ccna2, Gbp11,
Myc, Igsf6, Myd88, Mpo, Rbm3, S100a11, Jaml, Ifitm1, Rpl6, Tgtp1, Cks1b, Tubb5, Nme2, Pygl, Spcs1, Lilrb4a, Amy2a5, Anxa1, Gm4832, Atp6v1f, Cxcl2, Cpne3, Tcp1, Ftl1, AI607873,
Clec4e, Pnpla2, Ccl3, Ifitm2, Igk-V1, Lcn2, C5ar1, Ifit3, LOC100038947, Ifitm6, Fundc2, Prpf40a, Ifitm3, Snord47, Cstdc4, Snrpe, AW112010, Fkbp5, Clec4d, Csf3r, Ccl6, Sf3a2, Asprv1, C3ar1, Lrg1,
Zfp36l2, Msrb1, Arln

Down-regulated or lower (272):
Add3 Chordc1 Nxf1 Sdc4 Sprr4 Lef1 Nsmce1 Ikzf1 Fubp1 Hbb-bt Sfpq Tcf20 Gm10825 Ddx6 Prrc2c Mir328 H2az2 Pou3f1 Klf6 Jarid2 Cd24a Vezf1 Hba-a1 Mapk1ip1l Swap70
Orm2 Fndc9 Dctn5 Pnn 9930111J21Rik2 Hbb-b1 Prpf4b Dusp10 Prdm2 Samd9l Cdkn1b Rel 6330407A03Rik Dnaja1 Rn4.5s Hnrnpf Chd3 Araf Papola Add1 Ttc1 Ddhd1 Med13 Txnip H1f2
Cpsf6 Zc3h11a Chd4 Evl Bcl6 Kmt2d Mtss1 Grap2 Rasgrp1 Mir181d Rgs2 Zfc3h1 Myadm Hdac9 Cd72 Hnrnph1 Hsph1 Lrch3 Stip1 Arhgef1 Rbm5 H2-Ob Pisd-ps3 Hsp90b1 Prkcd
Hmgn1 Fchsd2 Tnfrsf13c Ifnl2 Malat1 Clec2i Zmym5 Il4ra Zfp831 Mcoln1 Ahsp Siglecg Cspp1 Rpl26 Msn Mir667 Malt1 Ikzf3 Xkrx Rnase6 Eif4a2 Snx14 Zfp873 Cblb Ptp4a3
Sod1 Atf7ip Mllt3 Papolg Snora75 Tec Idnk Ptprj Map4k1 9530009G21Rik Creb1 Brwd1 Man1a2 Fcrla Baz1b H60b Ctse Ly6e Klf2 Angptl1 Smg1 Clk1 Hhex Strbp Cmah
Shisa5 Iqgap1 Ddx46 Canx Ino80d G530012D18Rik Frat2 Cbfb Arid1a Anp32a Ubl3 Gm15455 Cnot6l Ppp1r12a Cnot1 Cd180 G930009F23Rik Lbh Rnf113a2 Dynll1 Polg2 Mir598 Akap8 Lyn Glcci1
Irf2 Ms4a1 Safb Snora30 Cd79b Arl1 Spop H3f5 Ralgps2 Foxp1 D130062J21Rik Cul3 Ddx17 Ddx5 Snrnp48 Snx2 Cx3cr1 Ptpn6 Mettl23 Luc7l2 Ap3b1 Zfp407 Ca1 Gatad2b Krtap5-4
Cd19 Ep300 Art2b Chtf8 Hsp90aa1 Parp8 Vpreb1a St13 Ube2d2a Macf1 Csnk1g3 Fcer2a Sub1 Slc9a7 Prr7 Fcmr Hspa8 Arhgef3 Jak1 Krtap5-3 Pten Hspd1 Mir680-3 Ly6d Uba52
Arpc5l Dhx16 Nedd9 Kmt2a Nipbl Hemgn Lrch1 Prol1 Pnisr Dad1 Kmt2c Snord104 Slc15a4 Slc25a51 Itsn2 Csnk2a1 Wnk1 Scarna17 Gm5431 Mettl3 Sh3bp5 Ogt Gpx1 Rbm39 Mir207
Anp32b Cd37 Rsf1 Syvn1 Dmxl1 Fkbp4 Zfp207 Erdr1x Txlng Ncoa3 Cd2 Ltb Rps17 Ccr7 Gdi1 B3gnt5 Insyn2b Krtap5-2 Nckap1l Csk Rab24 Chst3 Snord3b4 Rhoh Cyb561a3
Smim14 S100a10 Ywhaz Sf1 Il17ra Ywhah Tut4 Hnrnph3 Hsp90ab1 Eml4 Lsp1 Dnajc7 Smarce1 A630001G21Rik Stap1 Smap2 Cd22 Bcl11a Tmod3 H3f3a Ptbp2 Ypel5
